Organism: Homo sapiens
Source: Enrichr library LINCS L1000 Chem Pert
Set type: genes differentially expressed after treatment with a drug or compound
Resource: https://clue.io/

Up-regulated or higher (64):
ABCG4, ARRB2, GCFC2, CD2BP2, EIF2D, PKP3, ASGR2, ANK1, ARHGAP35, SKP1, COPZ2, APPBP2, EIF4EBP2, AURKA, SZRD1, ODR4, FOXC2, ARL4C, COL18A1, WWC2, NABP1, EGFR, SMG7-AS1, HIGD1B, ARID1A,
HNF4G, CBL, IMPDH1, GHR, ZNF91, GOLGA1, DDX28, NOTCH1, BFSP2, ZNF862, NR0B1, C1orf116, CD55, ATP2B2, C6orf62, DHRS12, NOX4, GYPA, ATAD2, MAP3K4, PLPP1, L1CAM, EN1, CCND2, CHMP6,
DCHS2, DYRK2, WASHC3, HLA-DMA, ENSA, TCP10L3, KCNK10, NR0B2, APOOL, APOE, GP2, PRKCQ, P4HA2, LINC01565

Down-regulated or lower (53):
- ACHE (acetylcholinesterase (Yt blood group))
- ADAMTS7 (ADAM metallopeptidase with thrombospondin type 1 motif 7)
- AKIRIN2-AS1
- AKR1C1 (aldo-keto reductase family 1 member C1)
- AKT1 (AKT serine/threonine kinase 1)
- ALDH6A1 (aldehyde dehydrogenase 6 family member A1)
- ANAPC5 (anaphase promoting complex subunit 5)
- ARHGAP33 (Rho GTPase activating protein 33)
- ASF1B (anti-silencing function 1B histone chaperone)
- ASPN (asporin)
- BAZ2A (bromodomain adjacent to zinc finger domain 2A)
- BCL6 (BCL6 transcription repressor)
- BMP7 (bone morphogenetic protein 7)
- BRD4 (bromodomain containing 4)
- CAD (carbamoyl-phosphate synthetase 2, aspartate transcarbamylase, and dihydroorotase)
- CALU (calumenin)
- CCNH (cyclin H)
- CLEC7A (C-type lectin domain containing 7A)
- CNDP2 (carnosine dipeptidase 2)
- COPB2 (coat protein complex I subunit beta 2)
- CROCC (ciliary rootlet coiled-coil, rootletin)
- CRYZ (crystallin zeta)
- CTF1 (cardiotrophin 1)
- CTSE (cathepsin E)
- DPP6 (dipeptidyl peptidase like 6)
- DTNA (dystrobrevin alpha)
- EIF3G (eukaryotic translation initiation factor 3 subunit G)
- EIF5A (eukaryotic translation initiation factor 5A)
- EPS8L2 (EPS8 signaling adaptor L2)
- FN1 (fibronectin 1)
- GART (phosphoribosylglycinamide formyltransferase, phosphoribosylglycinamide synthetase, phosphoribosylaminoimidazole synthetase)
- GJD2 (gap junction protein delta 2)
- GPR161 (G protein-coupled receptor 161)
- HAVCR1 (hepatitis A virus cellular receptor 1)
- HBB (hemoglobin subunit beta)
- HLA-DRA (major histocompatibility complex, class II, DR alpha)
- HNRNPH2 (heterogeneous nuclear ribonucleoprotein H2)
- IARS2 (isoleucyl-tRNA synthetase 2, mitochondrial)
- IFI44L (interferon induced protein 44 like)
- NPC1 (NPC intracellular cholesterol transporter 1)
- NUP133 (nucleoporin 133)
- PDE4DIP (phosphodiesterase 4D interacting protein)
- PLEKHH3 (pleckstrin homology, MyTH4 and FERM domain containing H3)
- PROS1 (protein S)
- RBM6 (RNA binding motif protein 6)
- SFRP1 (secreted frizzled related protein 1)
- SMNDC1 (survival motor neuron domain containing 1)
- TAFAZZIN (tafazzin, phospholipid-lysophospholipid transacylase)
- TBC1D16 (TBC1 domain family member 16)
- TIMM9 (translocase of inner mitochondrial membrane 9)
- TRAPPC6A (trafficking protein particle complex subunit 6A)
- VAT1 (vesicle amine transport 1)
- ZNF451 (zinc finger protein 451)

Gene list: CPC009 VCAP 6H-BRD-A11087911-10.0
